Organism: Homo sapiens
Source: Harmonizome dataset LINCS L1000 CMAP Signatures of Differentially Expressed Genes for Small Molecules
Set type: small molecule perturbation
Association: gene-small molecule associations by differential expression of gene following small molecule perturbation
Measurement: gene expression by L1000 assay

Increased expression (40):
- KYNU (kynureninase)
- ACKR3 (atypical chemokine receptor 3)
- SCD (stearoyl-CoA desaturase)
- WFDC1 (WAP four-disulfide core domain 1)
- VLDLR (very low density lipoprotein receptor)
- NELL2 (neural EGFL like 2)
- HSP90B1 (heat shock protein 90 beta family member 1)
- USP6NL (USP6 N-terminal like)
- SEL1L3 (SEL1L family member 3)
- PLXNC1 (plexin C1)
- DPYSL3 (dihydropyrimidinase like 3)
- TMEM255A (transmembrane protein 255A)
- HERPUD1 (homocysteine inducible ER protein with ubiquitin like domain 1)
- SLC7A11 (solute carrier family 7 member 11)
- ANOS1 (anosmin 1)
- CCL5 (C-C motif chemokine ligand 5)
- SLC25A13 (solute carrier family 25 member 13)
- SDC2 (syndecan 2)
- SEPTIN10 (septin 10)
- PTN (pleiotrophin)
- CLIC4 (CLIC family member 4)
- NIBAN1 (niban apoptosis regulator 1)
- KDM5D (lysine demethylase 5D)
- LMO3 (LIM domain only 3)
- NOL3 (nucleolar protein 3)
- DDIT4 (DNA damage inducible transcript 4)
- HPGD (15-hydroxyprostaglandin dehydrogenase)
- MAGT1 (magnesium transporter 1)
- WNT5A (Wnt family member 5A)
- MAP7 (microtubule associated protein 7)
- 1060P11.3
- PON3 (paraoxonase 3)
- MYO10 (myosin X)
- RPL38 (ribosomal protein L38)
- H2BC8 (H2B clustered histone 8)
- ITM2A (integral membrane protein 2A)
- CREB3L2 (cAMP responsive element binding protein 3 like 2)
- RGS1 (regulator of G protein signaling 1)
- HSD17B6 (hydroxysteroid 17-beta dehydrogenase 6)
- NUPR1 (nuclear protein 1, transcriptional regulator)

Decreased expression (39):
- LAMC1 (laminin subunit gamma 1)
- AOX1 (aldehyde oxidase 1)
- G0S2 (G0/G1 switch 2)
- HMGA1 (high mobility group AT-hook 1)
- AREG (amphiregulin)
- APOD (apolipoprotein D)
- TAX1BP3 (Tax1 binding protein 3)
- NFIB (nuclear factor I B)
- ZNF586 (zinc finger protein 586)
- MGP (matrix Gla protein)
- PTGDS (prostaglandin D2 synthase)
- SCG5 (secretogranin V)
- CTTN (cortactin)
- KRT14 (keratin 14)
- POSTN (periostin)
- ACTA2 (actin alpha 2, smooth muscle)
- CRYAB (crystallin alpha B)
- KRT19 (keratin 19)
- S100A2 (S100 calcium binding protein A2)
- ALDH1A3 (aldehyde dehydrogenase 1 family member A3)
- FABP4 (fatty acid binding protein 4)
- SERPING1 (serpin family G member 1)
- IFI6 (interferon alpha inducible protein 6)
- ANXA3 (annexin A3)
- DKK1 (dickkopf Wnt signaling pathway inhibitor 1)
- FLRT3 (fibronectin leucine rich transmembrane protein 3)
- MAGEA12 (MAGE family member A12)
- PRR7 (proline rich 7, synaptic)
- PDGFRA (platelet derived growth factor receptor alpha)
- TGFBR2 (transforming growth factor beta receptor 2)
- AKAP12 (A-kinase anchoring protein 12)
- MAGEA3 (MAGE family member A3)
- ODC1 (ornithine decarboxylase 1)
- MAGEA6 (MAGE family member A6)
- F13A1 (coagulation factor XIII A chain)
- KCTD12 (potassium channel tetramerization domain containing 12)
- MT1X (metallothionein 1X)
- FHL1 (four and a half LIM domains 1)
- IGFBP4 (insulin like growth factor binding protein 4)

Gene list: BRD-K04695623_-666_HEPG2_6.0_h_10.0_um
